CPC015 A375 6H-paroxetine hydrochloride-10.0
Homo sapiens, Enrichr library LINCS L1000 Chem Pert

Set type: genes differentially expressed after treatment with a drug or compound
Resource: https://clue.io/

Up-regulated or higher (50):
- ABR (ABR activator of RhoGEF and GTPase)
- ADH5 (alcohol dehydrogenase 5 (class III), chi polypeptide)
- ADRA2B (adrenoceptor alpha 2B)
- AGRN (agrin)
- ANK2 (ankyrin 2)
- ANXA2P1 (annexin A2 pseudogene 1)
- ANXA2P2 (annexin A2 pseudogene 2)
- ARSD (arylsulfatase D)
- ASAP3 (ArfGAP with SH3 domain, ankyrin repeat and PH domain 3)
- BEX4 (brain expressed X-linked 4)
- C2CD5 (C2 calcium dependent domain containing 5)
- CAPRIN1 (cell cycle associated protein 1)
- CBX4 (chromobox 4)
- CCDC91 (coiled-coil domain containing 91)
- CCKAR (cholecystokinin A receptor)
- CGREF1 (cell growth regulator with EF-hand domain 1)
- CPNE6 (copine 6)
- CRBN (cereblon)
- CYP1A2 (cytochrome P450 family 1 subfamily A member 2)
- DDB2 (damage specific DNA binding protein 2)
- DENR (density regulated re-initiation and release factor)
- EI24 (EI24 autophagy associated transmembrane protein)
- ERG28 (ergosterol biosynthesis 28 homolog)
- FBXO21 (F-box protein 21)
- FZD9 (frizzled class receptor 9)
- GABBR2 (gamma-aminobutyric acid type B receptor subunit 2)
- GRIK1 (glutamate ionotropic receptor kainate type subunit 1)
- HFE (homeostatic iron regulator)
- IL22RA1 (interleukin 22 receptor subunit alpha 1)
- KLHL26 (kelch like family member 26)
- LPCAT4 (lysophosphatidylcholine acyltransferase 4)
- MAP2K2 (mitogen-activated protein kinase kinase 2)
- MARS1 (methionyl-tRNA synthetase 1)
- MEIS3P1 (Meis homeobox 3 pseudogene 1)
- MT1G (metallothionein 1G)
- MTMR7 (myotubularin related protein 7)
- NAV2 (neuron navigator 2)
- NBR1 (NBR1 autophagy cargo receptor)
- NCR3 (natural cytotoxicity triggering receptor 3)
- NPEPL1 (aminopeptidase like 1)
- PKLR (pyruvate kinase L/R)
- PTK2B (protein tyrosine kinase 2 beta)
- REEP4 (receptor accessory protein 4)
- RPA1 (replication protein A1)
- RREB1 (ras responsive element binding protein 1)
- SMC1A (structural maintenance of chromosomes 1A)
- TRAPPC3 (trafficking protein particle complex subunit 3)
- WNT7A (Wnt family member 7A)
- WSB2 (WD repeat and SOCS box containing 2)
- XK (X-linked Kx blood group antigen, Kell and VPS13A binding protein)

Down-regulated or lower (30):
ABCA6 ADCK2 AHR AKT1 ALPG APOA1 ATP2A3 ATP9A AURKA CARMIL1 CD93 CDKN1A CDKN2D CENPC COG7 CYP1A1 CYP2A7 DPP4 EED EML3 FKBP4 HCG4B HLA-DMA HSPH1 IGHM
IL16 MELK RETREG2 RMC1 TP53BP2
